Set: FDPS
Organism: Homo sapiens
Source: Harmonizome dataset CM4AI KOLF21J CRISPRi Gene Perturbation Atlas
Set type: gene perturbation
Association: gene-gene perturbation associations by differential expression of gene A following perturbation of gene B
Measurement: gene expression by RNA-seq
farnesyl diphosphate synthase. This gene encodes an enzyme that catalyzes the production of geranyl pyrophosphate and farnesyl pyrophosphate from isopentenyl pyrophosphate and dimethylallyl pyrophosphate. The resulting product, farnesyl pyrophosphate, is a key intermediate in cholesterol and sterol biosynthesis, a substrate for protein farnesylation and geranylgeranylation, and a ligand or agonist for certain hormone receptors and growth receptors. Drugs that inhibit this enzyme prevent the post-translational modifications of small GTPases and have been used to treat diseases related to bone resorption. Multiple pseudogenes have been found on chromosomes 1, 7, 14, 15, 21 and X. Multiple transcript variants encoding different isoforms have been found for this gene.[provided by RefSeq, Oct 2008] (NCBI Entrez Gene Database, 2224)

Increased expression (444):
KIF3B, BCAM, TBX15, C5AR1, NME8, TROAP, PCDHA9, ACAP3, MSL3, C1QL1, STK40, FUT2, FMO4, CAMTA2, WFDC10B, ZNF737, TIPE1, ANKRD24, MGLL, MED24, ZNF665, TMEFF2, SLCO1B1, SPDYE18, KCTD6,
RIMS3, GLIS3, VPS45, LINC02983, TRIM38, GOLGA8B, SERTAD3, ZNF594, SLC17A9, CEP15, TOR3A, TRPV1, FAAP100, CD74, EGFLAM, CRTC2, RNASE4, ALG1L2, EIF2D, SLC35D1, CARD10, JAG2, ZBTB6, USP21, CDH7,
C7orf25, RBBP9, IZUMO2, C7orf78, PIGC, LYRM1, TMPRSS11E, ANGPT4, PLEKHG4, ZNF99, AGTR1, KLF11, MICAL1, CAPN12, RASL10B, NAPSA, MYO7A, TAS2R4, MOSPD3, OVGP1, ZNF341, PTGER3, BSN, GSG1, TRPV2,
CXCL6, SERF1B, FBLN2, GPRIN3, ZNF234, C9orf153, FSCN3, TMEM79, CCDC39, ZBTB32, CPB2, SMIM5, MYRFL, CASR, ARRDC4, FOXB1, PER2, UQCRHL, SIRT5, UNC13D, GAL, ADAMTS15, DDIT4L, JUNB, ENPEP,
SEZ6, E2F7, CCM2L, CNTNAP3B, LAMC2, P4HA2, WLS, NUDT2, KCNJ3, TEF, CACNG5, DCDC1, SGPP2, C8orf48, ZBTB41, VWA5B1, IGSF22, PDE4A, ZNF70, FAAH, MELTF, WAPL, CYRIA, CFAP251, RAMAC,
SEPTIN4, TGIF1, GRAMD1C, RCAN2, ACSL1, KIZ, HIP1R, GRID1, APOBEC3B, RSPH4A, AKNA, GPX2, GPX7, MINDY4, SEPTIN8, EEF1AKMT3, FNDC10, NPIPB12, C10orf143, H2BC8, LOC124902694, C19orf85, CCR5AS, IL6ST-DT, HEMK2,
C20orf204, FYB2, ACP4, INSYN2A, TAFAZZIN, BRME1, SHLD1, IRAG1, ERFE, DISP3, CMKLR2, H2BC17, HACL2, KIF5A, PLCXD2, NPNT, LACTB2, S1PR3, INAFM1, TLR5, HBQ1, PDE1C, BBS10, C1QTNF7, GLA,
HCN4, LDHAL6B, GGT1, IFIT2, APC2, SLC25A19, IRF9, SNX29, SNX21, RNF103, ARHGAP6, TMEM41A, RASAL1, SLC12A5, GYG1, SLC22A1, STAC3, UBE2QL1, LAMA4, ADORA2B, SMTNL1, ARMCX5-GPRASP2, ARMC3, HCFC2, ASIC4,
LRRC71, APOLD1, ZFP1, PABPC5, ESRP2, ST3GAL1, ST3GAL5, PM20D2, GPR139, MCMDC2, GC, HSD17B6, KLF5, SDE2, TIGD1, CDHR1, MAMDC4, ATP2C2, GP6, TGFA, TUBA8, MKRN2, ZSCAN16, IL20RA, SLC29A3,
CBX4, CLEC4C, DOCK10, CPA6, SLC47A1, ABTB1, XAB2, TAC4, VANGL1, SYPL2, JMJD7, MPZL3, PKLR, ALDH1L1, OMG, PBXIP1, LIG4, CSPG5, PRNP, AS3MT, CCDC8, UNC93B1, IBA57, ARHGAP29, HHAT,
SH3BGR, UBFD1, EBF1, TMEM109, PCDHGB2, KLHL27, VAPB, CHST1, KCTD16, H6PD, PFN4, CD247, LYPD1, GAMT, ITGA9, DAW1, PRPH2, KCTD17, ZNF653, KLHL15, PLA2G7, ALOX12B, INPP4A, PCSK2, CNRIP1,
ATP7A, CITED4, HLA-F, ABLIM2, CYP4X1, RHBDD2, CEMIP, MTUS2, MRI1, TAS2R20, PCDH12, IL15, MROH8, ALMS1, PCDHGA1, FBXO48, FSHR, CCDC106, SMIM18, AMH, COL9A1, CRYBA4, AP5B1, TEFM, GADD45B,
ZNF276, LRRC17, C2CD4D, TMEM154, ALG10, SNX18, SLIT1, CHD5, ENKD1, RDH10, MFNG, PLCE1, NMUR2, NPR2, TRPM2, RPP14, TPH2, GABRG2, GATB, KCNK17, RARRES1, ANGPTL2, BTBD18, ZNF641, KIF19,
NLRP3, ATG4A, PPP1R36, PGBD2, DNAJB9, TAX1BP1, GRPEL1, PTK6, HRK, PRKRA, TYK2, IKZF3, NRBP2, SLC7A7, PCYT1B, ACKR4, TBC1D25, BAG3, CAB39L, ARL11, BCAS1, POTEJ, ATG16L2, KIF26B, XPA,
ZNF536, MOXD1, BLOC1S3, TRIB3, PEX11B, ZNF664-RFLNA, EPHB6, DCLRE1A, ST8SIA1, TPM4, AAGAB, AQR, MAD2L2, AFG2A, HEPH, PAN3, CHURC1, AP3B1, UBAC1, MMAB, E2F4, CDON, SOS2, KCNH2, ARHGEF5,
WDR31, ZSCAN5A, FBXW9, ISOC1, TRAPPC2, KCNJ14, BAMBI, MAPK7, LRRC37A, ZNF860, FBXO36, WDR76, ADCY8, FMN1, TIAL1, FBXW4, NDUFA3, TMEM33, USP14, PBX1, CERS6, WEE1, GRWD1, PHF8, TNKS,
MAN1A2, DPYSL2, ZFAND6, GCNT4, PLXNA2, CEP131, CHD1L, DCBLD1, C22orf15, CASP3, CENPI, RNF19B, SOAT1, NALF2, RGS7BP, MICB, HHLA1, PPFIA4, TRIM46, MFAP3L, STAT6, PRXL2B, CHCHD4, ZNF518A, WDR6,
PUM2, R3HCC1L, PHACTR4, PRUNE2, SLC25A13, USP1, DOCK5, MCRS1, DDHD1, WDR25, ATG10, TNFRSF21, BRD9, EMD, MPRIP, CAMTA1, RGL3, CCDC40, MCF2L2

Decreased expression (269):
CLDN7, B4GALT4, ZNF430, B2M, MFN2, SEC24A, STAP2, ANTKMT, TRNAU1AP, PRPS2, JADE3, ELMO2, PHRF1, MSANTD3, KIFBP, STIM1, DHPS, TMED7, UPF1, CRISPLD1, YAE1, CDKL1, TSPAN15, TMEM42, ENPP5,
SALL1, ABHD17C, BDNF, PIANP, ZNF623, NHSL2, EIF4E, ZC3H8, TTI1, ZNF160, ID2, MRPL34, TBC1D24, GALM, MBIP, SLIT3, GXYLT1, DHRS4, ABTB2, TMED1, AGAP6, INTS14, MRPL58, SLC36A1, MND1,
CPNE3, TRIM33, BACC1, SNRPA, ATP9A, STIMATE, CRYBG1, ZNF101, ERGIC3, SAT1, KCTD20, STXBP4, DEPDC5, MBLAC2, C15orf61, CYTL1, FADD, ZCCHC14, MRPL2, CAPN15, ARSB, ATM, FDPS, SRSF7, MAP3K10,
RAB29, HSCB, ZNF140, MTMR4, LEFTY1, TMCO6, ATF2, D2HGDH, DENND1B, SCYL3, VARS2, RRS1, HOOK3, RNF139, SULT6B1, EGF, HPS3, ESR2, ZNF23, SIGIRR, MTFMT, COL6A3, BBS2, PHKG2, EXD3,
MOCS3, PLTP, CPNE7, ST8SIA3, NUSAP1, SLC68A1, PLEKHG1, ENTPD6, ELP3, SLC35G1, TIRAP, RHOBTB1, EGR1, LIN37, SERPINI1, H2AC21, VDR, TRIQK, DMAP1, TLCD1, RETSAT, DERL3, MT2A, TTC38, ZNF821,
AMIGO2, MAN1A1, TXNL4B, PIM3, ZC3H10, RNF180, SYT17, ST6GALNAC6, NSUN5, UNC119B, ZSCAN2, ABCC10, PLEKHA2, CPQ, TMEM101, RFXANK, PGM1, SAMD10, AP3M2, RBM48, TCTN1, HGH1, KIF9, MED9, AK7,
TP53INP1, SLCO6A1, GSS, EVA1B, CSTF2, GATM, ZMPSTE24, DBF4, MRPL14, AIG1, THAP9, LRATD2, FDXR, RPUSD4, NUCB2, PCNT, HABP4, ADAT1, SLC27A4, CADPS, PUS7, UBP1, TNPO1, FAM168A, BLVRA,
UBR1, PREX1, TCTN3, POLDIP2, RBIS, RNF115, RFFL, WDFY2, ATP5MC2, VDAC2, EPHA6, SLC35B3, BKGD, ARHGEF1, ZNF212, CYREN, BSCL2, VEZT, GNPNAT1, FHOD3, WDR37, NSG1, POGLUT1, MUTYH, LYSMD3,
MIOS, NFKBIA, NUDT22, TCF15, ANKRD9, EVC2, PEDS1, CFAP95, PPP3CC, ATP23, AIF1, GTF2H4, NSMCE3, IGSF9, TMEM205, RSAD1, CNNM3, SGCB, COL10A1, USP20, ADAM19, PSENEN, DDX19B, LCTL, ZNF697,
TTLL3, SLC2A4RG, CLK1, RASSF2, LIN28A, ZNF525, POLR3D, ACADSB, DEPDC1, NPHP3, GULP1, NCKAP5L, DUSP11, ZNF490, ALDOA, RPAP1, SUSD6, GLT8D1, MLLT1, CCP110, ATP6V1A, H3C12, RSKR, HS3ST4, MED16,
SPTSSA, FLT1, LRRC69, SCPEP1, LRSAM1, PCYT1A, MME, A1BG, DGKK, TNFSF11, MFAP3, ZNF701, C12orf76, METTL25, MCF2L, OSBPL11, PSME2, PITPNC1, XXYLT1
